Organism: Homo sapiens
Source: Enrichr library LINCS L1000 Chem Pert
Set type: genes differentially expressed after treatment with a drug or compound
Resource: https://clue.io/

Up-regulated or higher (107):
- MOG (myelin oligodendrocyte glycoprotein)
- DTX2 (deltex E3 ubiquitin ligase 2)
- NREP (neuronal regeneration related protein)
- IGLL1 (immunoglobulin lambda like polypeptide 1)
- ZPBP (zona pellucida binding protein)
- BSPRY (B-box and SPRY domain containing)
- ETV2 (ETS variant transcription factor 2)
- PTMA (prothymosin alpha)
- NAV2 (neuron navigator 2)
- CGGBP1 (CGG triplet repeat binding protein 1)
- NPBWR2 (neuropeptides B and W receptor 2)
- P2RY13 (purinergic receptor P2Y13)
- ZRSR2 (zinc finger CCCH-type, RNA binding motif and serine/arginine rich 2)
- LYRM1 (LYR motif containing 1)
- ST8SIA3 (ST8 alpha-N-acetyl-neuraminide alpha-2,8-sialyltransferase 3)
- ANGEL2 (angel homolog 2)
- ZNF839 (zinc finger protein 839)
- KCNB2 (potassium voltage-gated channel subfamily B member 2)
- ITGA2 (integrin subunit alpha 2)
- PTK2B (protein tyrosine kinase 2 beta)
- PPP2R5D (protein phosphatase 2 regulatory subunit B'delta)
- ZNF821 (zinc finger protein 821)
- TCF12 (transcription factor 12)
- PREPL (prolyl endopeptidase like)
- MAP4K5 (mitogen-activated protein kinase kinase kinase kinase 5)
- ACSBG1 (acyl-CoA synthetase bubblegum family member 1)
- EHMT1 (euchromatic histone lysine methyltransferase 1)
- HERC6 (HECT and RLD domain containing E3 ubiquitin protein ligase family member 6)
- ITGB1BP1 (integrin subunit beta 1 binding protein 1)
- ID4 (inhibitor of DNA binding 4)
- FOXJ3 (forkhead box J3)
- PPFIBP2 (PPFIB scaffold protein 2)
- NMT1 (N-myristoyltransferase 1)
- MYO1F (myosin IF)
- ZNRF4 (zinc and ring finger 4)
- ZP2 (zona pellucida glycoprotein 2)
- TMEM161A (transmembrane protein 161A)
- JMJD7 (jumonji domain containing 7)
- DLGAP1 (DLG associated protein 1)
- ITGB5 (integrin subunit beta 5)
- CAPZA2 (capping actin protein of muscle Z-line subunit alpha 2)
- IGHM (immunoglobulin heavy constant mu)
- GABBR2 (gamma-aminobutyric acid type B receptor subunit 2)
- PNOC (prepronociceptin)
- SOS2 (SOS Ras/Rho guanine nucleotide exchange factor 2)
- NPRL3 (NPR3 like, GATOR1 complex subunit)
- FASN (fatty acid synthase)
- ERLIN1 (ER lipid raft associated 1)
- KIAA0894
- POLR1HASP (POLR1H antisense, pseudogene)
- DISC1 (DISC1 scaffold protein)
- CCDC30 (coiled-coil domain containing 30)
- AKAP8L (A-kinase anchoring protein 8 like)
- SEC22B (SEC22 homolog B, vesicle trafficking protein)
- CEP97 (centrosomal protein 97)
- ASPN (asporin)
- IQCK (IQ motif containing K)
- RRP12 (ribosomal RNA processing 12 homolog)
- PPIA (peptidylprolyl isomerase A)
- CPSF4 (cleavage and polyadenylation specific factor 4)
- ZNHIT3 (zinc finger HIT-type containing 3)
- ALG12 (ALG12 alpha-1,6-mannosyltransferase)
- INF2 (inverted formin 2)
- ZNHIT1 (zinc finger HIT-type containing 1)
- MARS1 (methionyl-tRNA synthetase 1)
- KCTD14 (potassium channel tetramerization domain containing 14)
- ATP5PO (ATP synthase peripheral stalk subunit OSCP)
- PPP6R1 (protein phosphatase 6 regulatory subunit 1)
- EOLA1 (endothelium and lymphocyte associated ASCH domain 1)
- AKAP9 (A-kinase anchoring protein 9)
- LDB3 (LIM domain binding 3)
- CUL4B (cullin 4B)
- PLXNB2 (plexin B2)
- KCNA2 (potassium voltage-gated channel subfamily A member 2)
- KNG1 (kininogen 1)
- HSPG2 (heparan sulfate proteoglycan 2)
- ZNF93 (zinc finger protein 93)
- NR4A2 (nuclear receptor subfamily 4 group A member 2)
- HNRNPA3 (heterogeneous nuclear ribonucleoprotein A3)
- ING1 (inhibitor of growth family member 1)
- ZNF329 (zinc finger protein 329)
- KCNMA1 (potassium calcium-activated channel subfamily M alpha 1)
- DNMT3A (DNA methyltransferase 3 alpha)
- KRIT1 (KRIT1 ankyrin repeat containing)
- PRR14 (proline rich 14)
- AP2S1 (adaptor related protein complex 2 subunit sigma 1)
- TANC2 (tetratricopeptide repeat, ankyrin repeat and coiled-coil containing 2)
- CDHR1 (cadherin related family member 1)
- LOXL3 (lysyl oxidase like 3)
- ZNF586 (zinc finger protein 586)
- ZNF787 (zinc finger protein 787)
- PHGDH (phosphoglycerate dehydrogenase)
- EPS8 (EGFR pathway substrate 8, signaling adaptor)
- ERAP1 (endoplasmic reticulum aminopeptidase 1)
- ANXA2P2 (annexin A2 pseudogene 2)
- HSPH1 (heat shock protein family H (Hsp110) member 1)
- ZNF84 (zinc finger protein 84)
- KLHL20 (kelch like family member 20)
- GYG2 (glycogenin 2)
- SRCAP (Snf2 related CREBBP activator protein)
- SYNGR3 (synaptogyrin 3)
- ECE2 (endothelin converting enzyme 2)
- KCNK5 (potassium two pore domain channel subfamily K member 5)
- CAB39 (calcium binding protein 39)
- MPP3 (MAGUK p55 scaffold protein 3)
- PUS7L (pseudouridine synthase 7 like)
- NUFIP1 (nuclear FMR1 interacting protein 1)

Down-regulated or lower (61):
- LOC644450
- CLCNKB (chloride voltage-gated channel Kb)
- ARID1A (AT-rich interaction domain 1A)
- ESS2 (ess-2 spliceosome associated protein)
- CCL18 (C-C motif chemokine ligand 18)
- DPY19L2P2 (DPY19L2 pseudogene 2)
- BCR (BCR activator of RhoGEF and GTPase)
- ACO2 (aconitase 2)
- ERAP2 (endoplasmic reticulum aminopeptidase 2)
- CDH17 (cadherin 17)
- ENPP1 (ectonucleotide pyrophosphatase/phosphodiesterase 1)
- ABCD1 (ATP binding cassette subfamily D member 1)
- APMAP (adipocyte plasma membrane associated protein)
- CCT8L2 (chaperonin containing TCP1 subunit 8 like 2)
- AMPD2 (adenosine monophosphate deaminase 2)
- DLK2 (delta like non-canonical Notch ligand 2)
- HLA-DRA (major histocompatibility complex, class II, DR alpha)
- PLEKHH3 (pleckstrin homology, MyTH4 and FERM domain containing H3)
- NALF2 (NALCN channel auxiliary factor 2)
- ATP2B3 (ATPase plasma membrane Ca2+ transporting 3)
- TARBP1 (tRNA guanosine 2 -O-methyltransferase TARBP1)
- JADE2 (jade family PHD finger 2)
- ABHD2 (abhydrolase domain containing 2, acylglycerol lipase)
- KCNAB1 (potassium voltage-gated channel subfamily A regulatory beta subunit 1)
- TIMCC (TIM double twin CX3C motif chaperone)
- CCZ1 (CCZ1 vacuolar protein trafficking and biogenesis associated)
- CLUL1 (clusterin like 1)
- ATP6V1E1 (ATPase H+ transporting V1 subunit E1)
- CDC14B (cell division cycle 14B)
- AGK (acylglycerol kinase)
- KNOP1 (lysine rich nucleolar protein 1)
- AP3S2 (adaptor related protein complex 3 subunit sigma 2)
- CEP83 (centrosomal protein 83)
- DPY19L1 (dpy-19 like C-mannosyltransferase 1)
- FAM135A (family with sequence similarity 135 member A)
- CDC23 (cell division cycle 23)
- BTC (betacellulin)
- FSTL3 (follistatin like 3)
- UFM1 (ubiquitin fold modifier 1)
- SPAG7 (sperm associated antigen 7)
- ETF1 (eukaryotic translation termination factor 1)
- DNAJC4 (DnaJ heat shock protein family (Hsp40) member C4)
- DCK (deoxycytidine kinase)
- IDH2 (isocitrate dehydrogenase (NADP(+)) 2)
- DDX17 (DEAD-box helicase 17)
- ATF7IP (activating transcription factor 7 interacting protein)
- ICA1 (islet cell autoantigen 1)
- ATXN2L (ataxin 2 like)
- DMXL2 (Dmx like 2)
- DCUN1D4 (defective in cullin neddylation 1 domain containing 4)
- TNFRSF4 (TNF receptor superfamily member 4)
- DOK4 (docking protein 4)
- DKK3 (dickkopf Wnt signaling pathway inhibitor 3)
- BIRC3 (baculoviral IAP repeat containing 3)
- NPRL2 (NPR2 like, GATOR1 complex subunit)
- CFLAR (CASP8 and FADD like apoptosis regulator)
- CDC34 (cell division cycle 34, ubiquitin conjugating enzyme)
- DNPH1 (2'-deoxynucleoside 5'-phosphate N-hydrolase 1)
- ANXA7 (annexin A7)
- ATP2B2 (ATPase plasma membrane Ca2+ transporting 2)
- CLEC16A (C-type lectin domain containing 16A)

Gene list: CPC006 AGS 6H-l-sulforophane-10.0
